Organism: Homo sapiens
Source: Enrichr library RummaGEO DrugPerturbations 2025
Set type: genes differentially expressed after treatment with a drug or compound
Resource: https://rummageo.com/

Up-regulated or higher (1219):
AARS1, AARS2, AARSD1, ABCA1, ABCA3, ABCB4, ABCB8, ABCC10, ABCC2, ABCD4, ABHD4, ACAA1, ACACA, ACAD10, ACAD11, ACADVL, ACD, ACOT8, ACOX1, ADAMTS13, ADAMTS16, ADAMTSL1, ADAMTSL4, ADCK5, AFDN,
AFG2B, AGA, AGAP4, AGAP5, AGAP9, AGO1, AGO3, AGO4, AGPAT4, AGTPBP1, AHCYL2, AHRR, AK8, AKAP17A, AKAP9, AKIP1, AKR1A1, AKT1, ALDH1L2, ALDH3B1, ALDH7A1, ALS2, ALS2CL, ANAPC1, ANGEL1,
ANKIB1, ANKMY1, ANKMY2, ANKRD10, ANKRD13A, ANKRD13D, ANKRD16, ANKRD23, ANKRD26, ANKRD28, ANKRD36, ANKRD36B, ANKRD54, ANKS1A, ANKS3, ANKZF1, AP1G2, AP3S2, AP5Z1, APBB3, APLF, APOL2, APOLD1, AQR, ARAP1,
ARFGAP2, ARFGEF2, ARFRP1, ARHGEF2, ARMH3, ARRDC2, ARRDC3, ASAP3, ASIC3, ATAD2B, ATAD3B, ATF3, ATF4, ATG2A, ATIC, ATOSA, ATP10D, ATP13A1, ATP9B, ATPAF2, ATRIP, ATXN2, AZIN2, BAG1, BANP,
BAZ1B, BAZ2A, BBC3, BBS1, BBS2, BBS4, BCAS3, BCL2L13, BCL2L2, BCS1L, BDP1, BECN1, BFSP1, BIRC6, BLTP1, BLTP3A, BMF, BMP1, BOD1, BOD1L1, BPHL, BRAF, BRD1, BRD2, BRD4,
BRD9, BRF2, BTBD8, C12orf57, C20orf96, C2CD3, C4A, C6orf136, C6orf89, C8orf33, CA5B, CACNA2D3, CACNB1, CACNB3, CAMKK1, CAMSAP1, CAPN10, CAPN3, CARD10, CARD16, CARS1, CARS2, CATSPER3, CBARP, CC2D1B,
CCDC136, CCDC142, CCDC146, CCDC17, CCDC174, CCDC191, CCDC57, CCDC66, CCDC93, CCNB1IP1, CCNDBP1, CCNL1, CCNL2, CD55, CDC16, CDC42BPB, CDH19, CDK3, CDK5RAP2, CDKN2AIP, CELSR3, CENATAC, CEP162, CEP164, CEP192,
CEP250, CEP290, CEP295, CEP63, CEP83, CEP95, CFAP263, CHD1L, CHD3, CHD6, CHFR, CHKA, CHKB, CHST3, CIITA, CIRBP, CLASRP, CLCN2, CLCN6, CLDN15, CLEC2D, CLHC1, CLIP4, CLK4, CLTCL1,
CNOT10, CNPPD1, CNPY3, CNTLN, CNTNAP3, CNTNAP3B, CNTRL, COG1, COG3, COLEC11, COPA, COPG1, COQ6, COQ8B, COQ9, CORIN, COX18, COX19, CPLANE1, CPNE1, CPT1B, CRAMP1, CRBN, CREB3L4, CREBRF,
CRELD1, CSNK1D, CSPP1, CTBS, CTDP1, CUL7, CUL9, CWC15, CWC25, CWF19L2, CXorf38, CYP26A1, CYP27C1, CYTH3, DAGLB, DCAF4, DCAF6, DCAKD, DCLRE1C, DDIT3, DDR1, DDX19B, DDX39B, DDX42, DDX50,
DDX51, DDX55, DECR2, DELE1, DENND3, DENND4C, DEPDC5, DGKA, DGKQ, DGLUCY, DHCR24, DHDDS, DHX29, DHX34, DHX35, DHX58, DHX9, DIP2A, DIS3L, DIS3L2, DLG1, DLG5, DLGAP3, DMPK, DMTF1,
DMTN, DMXL2, DNAAF9, DNAH6, DNAI4, DNAJB2, DNAJC11, DNAJC13, DNAJC2, DNAJC25, DNASE1, DNHD1, DNMT3A, DOCK5, DOCK6, DOCK9, DOK3, DOP1B, DPAGT1, DPH7, DPP7, DRC4, DRG2, DRP2, DSCAM,
DTD1, DUSP12, DUSP28, DYNC2I1, DZIP1L, EAPP, EARS2, ECPAS, EDEM2, EEF1A1, EEF1AKMT3, EEF1B2, EEF2K, EFCAB6, EFHC1, EFL1, EGF, EGFL8, EIF2B5, EIF3A, EIF3L, EIF4A2, EIF4B, ELP2, EMC9,
EML2, ENGASE, ENO3, ENOSF1, EPC1, EPC2, EPG5, EPS8L2, ERAP2, ERBB3, ERCC5, ERMARD, ERN1, ESRRA, ESYT2, ETHE1, EVC, EVC2, EXOC2, EYA3, EZH1, EZR, FAM133B, FAM13B, FAM149B1,
FAM193A, FAM193B, FAM227A, FAM24B, FAM3B, FAN1, FAXDC2, FBF1, FBXL6, FBXO10, FBXO38, FBXO41, FBXW5, FBXW8, FCSK, FGFR3, FGGY, FKBP10, FKBP15, FKBP5, FLCN, FLVCR1, FNBP4, FNTA, FOCAD,
FRMD3, FRMD8, FSD1L, FYCO1, FYRD1, GABARAPL1, GABBR1, GADD45B, GAK, GALE, GALK2, GALT, GANC, GCC2, GCFC2, GCNA, GFUS, GGT1, GGT7, GIPR, GMIP, GNB3, GNPTG, GOLGA1, GOLGA3,
GOLGA6L9, GOLGB1, GON4L, GORAB, GORASP1, GPATCH8, GPC2, GPCPD1, GPHRA, GPHRB, GPR75, GPT2, GRIK5, GSE1, GTF3C3, GTPBP1, GTPBP2, GUF1, GUSB, HBP1, HDAC10, HDAC11, HDAC5, HEATR5A, HEATR5B,
HEBP2, HECTD3, HECTD4, HECW1, HELZ, HEMK1, HERC4, HEXA, HGS, HINFP, HIRA, HLA-E, HMGXB3, HNRNPLL, HOOK2, HPS1, HR, HSD17B8, HSF4, HTATIP2, HUS1, IARS1, ICA1, ICE2, IFFO1,
IFT122, IFT140, IFT172, IFT52, IGBP1, IGDCC4, IGHMBP2, IKBKB, IL17RA, ILKAP, IMPACT, ING4, ING5, INO80, INPP5B, INPP5K, INPPL1, INSIG1, INTS4, INTS8, INVS, IQCB1, IQCE, IQGAP3, IRS2,
ISG20, ITFG2, ITGA10, ITPA, ITPR3, IVNS1ABP, JMY, KATNAL2, KAZALD1, KCNN4, KCTD18, KDM3A, KDM3B, KDM4C, KDM5A, KDM5B, KHDC4, KHDRBS3, KIAA0753, KIF16B, KIF21A, KIF6, KIF7, KLC4, KLF2,
KLF5, KLF7, KLHDC4, KLHL17, KLHL24, KMT2E, KRTAP11-1, KYNU, LAMB1, LARP1B, LARS2, LBHD1, LCAT, LETMD1, LGALS12, LIAS, LMBR1, LMNB2, LNX1, LPIN1, LPIN2, LRIG2, LRRC27, LRRC37A2, LRRC37A3,
LRRC37B, LRRC56, LRRC75B, LRRK1, LRSAM1, LTA, LTBP4, LTO1, LUC7L, MADD, MAFK, MAL2, MAN2A2, MAN2B1, MAN2C1, MAP2K5, MAP3K14, MAP3K6, MAP3K7CL, MAPK8IP3, MAPKAPK5, MBD4, MBTD1, MC1R, MCCC1,
MCEE, MCM9, MCRIP2, MED12, MED24, METTL22, METTL25B, MFSD11, MGAM2, MIA3, MICA, MICAL1, MID1IP1, MLH1, MMAB, MMS19, MOCOS, MON2, MPP3, MPPE1, MRM1, MROH1, MROH6, MRRF, MSANTD2,
MSH5, MTARC2, MTHFD1L, MTMR10, MTMR11, MTMR14, MTO1, MTRF1L, MTUS1, MUC5B, MUS81, MUSK, MUTYH, MVD, MVK, MVP, MX2, MYH15, MYH3, MYO15B, MYO19, NAA16, NAA25, NAA35, NADSYN1,
NAGLU, NAIP, NALCN, NAPB, NARS2, NAT9, NAXD, NBAS, NBEAL1, NBEAL2, NBPF1, NBPF10, NBPF11, NBPF12, NBPF14, NBPF15, NBPF19, NBPF26, NBPF3, NBPF4, NBPF8, NCSTN, NDUFAF5, NDUFAF6, NECAB3,
NEK8, NEK9, NELFCD, NEMF, NEURL2, NEURL4, NF1, NFRKB, NFX1, NGLY1, NIBAN1, NINL, NIPAL3, NISCH, NKTR, NLE1, NLRP4, NNT, NOL3, NOL8, NOM1, NOP14, NOP53, NOP56, NOP58,
NOTCH2NLB, NOTCH2NLC, NOX5, NOXA1, NOXRED1, NPAS3, NPC1, NPEPPS, NPHP4, NPIPA2, NPIPA9, NPIPB11, NPIPB12, NPIPB15, NPIPB3, NPIPB4, NPIPB5, NR1H3, NSMF, NT5C, NT5C2, NT5DC3, NTMT1, NUDCD3, NUDT2,
NUDT22, NUP214, NVL, OCLN, ODR4, OFD1, OGA, ORAI3, OSBPL10, OSBPL1A, OSBPL2, OSGEP, OTUD7A, OXSR1, P3H1, PABPC1L, PABPC4, PANK2, PANK4, PARL, PARP14, PARP3, PARP6, PATL1, PBX4,
PCK2, PCNT, PCNX2, PCSK4, PCSK7, PCYT1A, PDCD11, PDE1C, PDE4DIP, PDE8A, PDIA5, PDPK1, PDPR, PDRG1, PEX16, PEX26, PEX7, PGAP1, PGAP6, PHF11, PHF21B, PHKB, PHTF1, PHYKPL, PIBF1,
PIDD1, PIGG, PIK3C3, PILRB, PITPNM1, PIWIL4, PKD1L1, PKP4, PLA2G4B, PLA2G6, PLAA, PLCD1, PLCG1, PLD2, PLOD3, PLPP4, PLXNA3, PLXNB1, PLXNB2, PLXNB3, PMS2, PNPLA3, POC5, POFUT2, POLGARF,
POLK, POLM, POLR2B, POLR2H, POLR3A, POMT1, POMT2, POMZP3, POT1, PPAN-P2RY11, PPCS, PPFIA1, PPIP5K1, PPM1E, PPM1M, PPOX, PPP1R12B, PPP1R15A, PPP1R21, PPP3CC, PRCD, PRDM11, PRELID3A, PRKAB1, PRKCSH,
PRKRIP1, PRMT9, PRPF3, PRPF38B, PRPF39, PRPF40B, PRPF6, PRUNE2, PSEN2, PSPC1, PTBP2, PTCD2, PTGR1, PTPN13, PTPRA, PTPRB, PTPRH, PTPRK, PUM1, PUS7, PYGB, PYROXD1, PYROXD2, QRICH2, RAB11FIP4,
RAB3GAP2, RABGAP1, RABGAP1L, RABGGTB, RAD50, RAD51D, RAD52, RALGAPA1, RALGAPB, RANBP10, RANBP17, RAP1GDS1, RARS2, RASA3, RASSF1, RBKS, RBM14-RBM4, RBM19, RBM3, RBM33, RBM39, RBM4, RBM5, RCBTB1, RCOR3,
RELCH, RETSAT, REXO1, REXO5, RGL3, RHBDD2, RHBDD3, RHOT2, RICTOR, RINT1, RIOK3, RMND1, RNF10, RNF123, RNF20, RNF24, RNF31, ROS1, RPL10A, RPL12, RPL3, RPL37, RPS6KA2, RPS6KB1, RPS6KB2,
RPS9, RRAGB, RRP12, RSF1, RSKR, RSPH3, RSRC2, RSRP1, RTCA, RTEL1, RTTN, RUFY1, RUFY2, RUSF1, RXRA, RYR2, SAAL1, SARNP, SARS1, SASH1, SCAPER, SCD, SCG5, SCNN1D, SCYL3,
SDCCAG8, SDK1, SDSL, SEC14L2, SEC16A, SELENOO, SELENOW, SEMA6C, SERGEF, SETD2, SETD4, SETD6, SETDB1, SETDB2, SF1, SF3B3, SFI1, SFXN4, SH3BGRL, SH3BP2, SH3BP5L, SHPRH, SIK3, SIM2, SIN3A,
SIN3B, SIRT5, SKIC3, SLC12A4, SLC22A15, SLC26A7, SLC29A2, SLC2A11, SLC33A1, SLC36A4, SLC38A1, SLC38A7, SLC43A1, SLC44A4, SLC4A3, SLC4A5, SLC6A9, SLC7A6OS, SLC9A5, SLC9A8, SLC9B2, SLC9D1, SLFN5, SLTM, SLX4IP,
SMARCC1, SMARCD3, SMCHD1, SMG1, SMG5, SMG6, SMG7, SMG9, SMOX, SMPD2, SMPD3, SNAPC4, SND1, SNX13, SNX19, SNX30, SNX5, SP140L, SPAG9, SPATA17, SPATA25, SPATS2, SPG11, SPSB2, SPSB3,
SPTBN5, SQSTM1, SRBD1, SRGAP2, SRRM1, SRRT, SRSF2, SRSF3, SRSF4, SRSF6, SRSF7, SRSF8, SSH3, ST6GALNAC6, ST7L, STAC, STAMBP, STARD9, STAT2, STAT5B, STK11IP, STK16, STK32B, STK4, STON1,
STON1-GTF2A1L, STX16, STX1A, SUGCT, SUPT20H, SUPT6H, SYNGAP1, SYNJ2, SYNRG, SZT2, TADA2A, TAF1D, TAF2, TAMM41, TANGO2, TAPBPL, TARBP1, TARS3, TAS2R5, TBC1D15, TBC1D19, TBC1D3L, TBC1D5, TBC1D8, TBCE,
TBCK, TBL2, TBX19, TCERG1, TCF25, TCP11L2, TCTA, TCTN1, TDRD7, TECPR1, TEKTIP1, TELO2, TENT2, TEP1, TEPSIN, THBS3, THUMPD2, TIMELESS, TM4SF1, TM7SF2, TMBIM1, TMC6, TMCO6, TMEM131, TMEM208,
TMEM222, TMEM231, TMEM234, TMEM260, TMEM42, TMEM62, TMEM63A, TMEM94, TMPRSS9, TNK2, TNKS, TNPO2, TNPO3, TOGARAM1, TOM1, TOM1L1, TONSL, TOP3A, TOP3B, TOP6BL, TPCN1, TPCN2, TPGS1, TPP2, TRA2A,
TRA2B, TRADD, TRAPPC11, TRAPPC6A, TRAPPC8, TRIM4, TRIM66, TRIP11, TRIT1, TRMT10B, TRMT13, TRMT44, TRMU, TRNAU1AP, TRNT1, TRPC4AP, TRPM3, TRPM4, TRPM7, TSC22D3, TSEN2, TSPYL2, TTC12, TTC13, TTC14,
TTC17, TTC19, TTC21A, TTC21B, TTC38, TTC7A, TTF1, TTLL10, TTLL7, TUBG2, TUBGCP4, TUT7, TVP23C-CDRT4, TWNK, TXNDC11, TXNRD3, TYW1, TYW1B, UACA, UAP1L1, UBAP2, UBE3B, UBE4B, UBFD1, UBR1,
UBR2, UBR5, UBXN1, UCKL1, UGGT1, UGGT2, UHRF2, UIMC1, ULK2, UNC13A, UNC45A, URB1, USO1, USP20, USP24, USP25, USP3, USP35, USP36, USP39, USP4, USP40, USP47, USP48, USP7,
USP8, UTP14A, UTY, VAPB, VARS2, VAT1, VEGFA, VILL, VIPAS39, VMA22, VPS11, VPS13B, VPS13C, VPS33B, VPS39, VPS41, VPS50, VPS53, VPS8, VSIG2, VSX1, VWA2, VWA8, WASHC1, WASHC2A,
WASHC2C, WASHC5, WDPCP, WDR11, WDR19, WDR35, WDR55, WDR73, WDR83, WHAMM, WHR1, WIPI1, WRN, WWP2, XPNPEP3, XPO4, XRN1, XYLB, YARS1, YDJC, YEATS2, YIPF3, YJU2B, YLPM1, YTHDC1,
YTHDC2, YY1AP1, ZC3H6, ZC3H7A, ZCCHC8, ZCWPW1, ZFAND3, ZFAT, ZFP41, ZFYVE1, ZFYVE16, ZFYVE27, ZKSCAN3, ZKSCAN5, ZMYM5, ZNF185, ZNF205, ZNF213, ZNF23, ZNF260, ZNF276, ZNF282, ZNF326, ZNF333, ZNF335,
ZNF35, ZNF383, ZNF473, ZNF517, ZNF581, ZNF638, ZNF692, ZNF707, ZNF761, ZNF862, ZNF875, ZNG1B, ZNG1C, ZNG1E, ZRANB3, ZSCAN12, ZSWIM8, ZXDC, ZZEF1

Down-regulated or lower (987):
AASS, AATF, ABHD2, ACADSB, ACOT7, ACOX2, ACTN1, ADAM10, ADAMTS1, ADAMTS2, ADAR, ADH5, ADI1, ADNP, ADNP2, AGK, AIF1L, AK1, AK2, AKR1B1, ALYREF, AMIGO2, ANAPC15, ANKRD40, ANP32A,
ANXA1, ANXA2, ANXA5, AP2M1, AP2S1, APEX1, APMAP, APOBEC3B, APOBEC3C, ARCN1, ARF1, ARF3, ARF6, ARHGAP19, ARHGDIA, ARL2BP, ARL3, ARL4C, ARL6IP1, ARPC1A, ARPC2, ARSI, ARSJ, ASB13, ASB9,
ASF1B, ASIC1, ASPH, ATOX1, ATP1B3, ATP2A2, ATP5F1A, ATP5F1B, ATP5F1C, ATP5IF1, ATP5MC1, ATP5MC2, ATP5MC3, ATP5MG, ATP5PB, ATP5PD, ATP5PO, ATXN10, AURKAIP1, B4GAT1, BAALC, BANF1, BCAT1, BCCIP, BCHE,
BCL2, BDH1, BICD2, BNIP3, BOLA3, BRCA1, BRI3BP, BRIX1, BRK1, BTBD3, BTG3, BTN3A3, BUB3, C11orf98, C12orf75, C1orf21, C1QBP, CABLES2, CADM1, CALM1, CALM3, CALU, CAMK2N1, CAND1, CAPN2,
CAPZA1, CAPZB, CAV1, CCDC124, CCDC34, CCL2, CCN2, CCNB1, CCNB2, CCND1, CCND3, CCNI, CCT2, CCT3, CCT5, CCT6A, CCT7, CD63, CD81, CD83, CDC123, CDC25A, CDC37, CDC42EP3, CDC42EP4,
CDC45, CDC5L, CDC6, CDCA4, CDCA7L, CDH2, CDK1, CDK2, CDK4, CDKN3, CEBPZOS, CEMIP2, CENPB, CENPN, CENPW, CENPX, CERK, CERS2, CFAP20, CFAP298, CFH, CGGBP1, CHAF1A, CHCHD1, CHCHD2,
CHCHD3, CHEK1, CHID1, CHML, CHMP4B, CHPF2, CHRAC1, CHST11, CHST2, CIAO2B, CKAP4, CKB, CKLF, CLIC1, CLMP, CLPP, CLSPN, CLTB, CMC2, CNN3, CNOT9, CNPY2, COA1, COA3, COA4,
COA6, COL5A1, COL6A3, COL7A1, COMMD10, COPB2, COPRS, COPS6, COPZ1, COQ7, CORO1C, COTL1, COX20, COX4I1, COX5A, COX6A1, COX8A, CREB5, CRISPLD2, CRKL, CRYBG1, CSDE1, CSRP2, CSTF2, CTCF,
CTDSPL, CTNNA1, CTNNAL1, CTNNB1, CTNNBIP1, CTPS1, CTTN, CUTA, CYB5A, CYB5R2, CYRIB, CYTL1, DARS2, DAZAP2, DCAF16, DCTN6, DCTPP1, DDA1, DDX18, DDX24, DDX3X, DDX47, DDX5, DENR, DEPDC1B,
DESI2, DHFR, DHFR2, DNAJA3, DNAJB11, DNAJC5, DNAJC8, DNAJC9, DPF1, DPYSL3, DRAP1, DSN1, DTL, DTYMK, DUSP5, DUSP6, DUSP7, DUT, DYNLL1, DYNLRB1, DYNLT1, E2F1, E2F2, E2F3, E2F7,
EBNA1BP2, ECHS1, ECI2, EDNRB, EEF1E1, EFHD2, EFNB2, EFR3A, EFTUD2, EGLN1, EI24, EID1, EIF3I, EIF4A1, EIF4A3, EIF4EBP2, EIF4G1, EIF4H, EIF5AL1, ELAVL1, ELOB, ELOC, EMC6, EME1, EMP1,
ENO1, EPB41L2, EPHA2, EPHB2, EPHX1, ERGIC1, ERRFI1, ETF1, ETS1, EVA1A, EXOSC9, EXT2, F2R, FAABTP, FABP7, FADD, FAM111B, FAM162A, FAM171A1, FAM20C, FAM3C, FAM53C, FAM89A, FAU, FBL,
FEN1, FHL2, FIGNL1, FKBP1A, FKBP3, FKBP4, FOSL1, FOXD1, FOXM1, FRMD6, FSTL1, FTH1, FTL, FUS, FZD6, G3BP1, GADD45GIP1, GALNT2, GANAB, GAPDH, GART, GCSH, GFM1, GGCT, GGH,
GINS2, GLIPR1, GLO1, GLRX5, GMNN, GNA11, GNA12, GNAS, GNB1, GNB1L, GNB5, GNG11, GNG12, GNG2, GNG5, GNPDA1, GOLM1, GOT2, GPD2, GPN3, GPR3, GPRIN1, GRB2, GRWD1, GTF2A2,
GTF3C6, H2AX, H2AZ1, H2AZ2, H3-3B, HDAC1, HDAC2, HELLS, HIGD1A, HIPK2, HIRIP3, HIVEP3, HMCES, HMGA1, HMGB1, HMGB2, HMGB3, HMGN2, HMGN3, HNRNPA0, HNRNPA1, HNRNPA3, HNRNPAB, HNRNPC, HNRNPD,
HNRNPF, HNRNPH2, HNRNPK, HNRNPM, HNRNPR, HNRNPU, HNRNPUL1, HOMER1, HOOK2, HPCAL1, HPRT1, HSD17B10, HSPA14, HTATSF1, HYI, IAH1, ICMT, IER3, IFFO2, IFI16, IFNGR2, IFT25, IGSF3, IL11, IL1RAP,
ILF2, ILF3, IMPDH2, INAFM2, IRS1, IRX3, ITGB1, ITPRIP, JAG1, JMJD8, JPT1, JPT2, JTB, KARS1, KCNH8, KCTD20, KDELR2, KHSRP, KIAA0513, KIF20A, KIF20B, KIFBP, KLHDC3, KPNA2, KPNB1,
KRT10, LAMTOR1, LAPTM4B, LAPTM5, LCTL, LDHA, LDHB, LGALS1, LGR4, LHFPL2, LIMA1, LIMK1, LIX1L, LMNB1, LMNB2, LOXL2, LPCAT1, LRP12, LRRC59, LSM10, LSM2, LSM4, LZTS1, M6PR, MACROH2A1,
MAD2L1, MAGOHB, MALSU1, MAPK1IP1L, MAPKAP1, MAPRE1, MAPRE2, MARCKS, MARS2, MAVS, MCAM, MCFD2, MCL1, MCM10, MCM3, MCM4, MCM5, MCM6, MCMBP, MDH1, MDH2, MEA1, MEAF6, MED11, METTL9,
MFAP1, MFF, MFSD2A, MICOS10, MIEN1, MIS12, MIS18A, MKI67, MLEC, MLF2, MLXIPL, MMADHC, MMD, MOB1A, MORF4L2, MPC2, MPG, MPLKIP, MPRIP, MRFAP1, MRFAP1L1, MRPL20, MRPL24, MRPL3, MRPL30,
MRPL32, MRPL36, MRPL4, MRPL41, MRPL42, MRPL47, MRPL51, MRPL53, MRPL54, MRPL57, MRPL58, MRPS21, MRPS23, MRPS24, MRPS30, MRPS35, MRPS6, MRPS7, MRTFB, MRTO4, MSANTD3, MSH2, MSN, MSRA, MT1E,
MT2A, MTCH2, MTHFD1, MYBL2, MYH10, MYO1B, MYO1E, NAA38, NABP2, NACA, NACC1, NACC2, NANP, NAP1L4, NASP, NAT10, NCAPD2, NCAPH, NCS1, NDUFA13, NDUFA2, NDUFB10, NDUFB11, NDUFB6, NDUFB8,
NDUFB9, NDUFC1, NDUFC2, NDUFS5, NDUFS6, NECTIN1, NEK6, NES, NETO2, NF2, NFATC2, NFE2L3, NGFR, NHP2, NIF3L1, NME1, NME2, NOL11, NOL7, NONO, NPM1, NPPC, NQO1, NR2F2, NRGN,
NRIP1, NRP1, NT5E, NUBP2, NUCKS1, NUDT1, NUP58, NUP62, NUSAP1, NUTF2, NXPE3, OAT, OIP5, OPA3, OPRD1, ORAI2, PA2G4, PABPN1, PAICS, PAIP2, PALLD, PALS2, PARK7, PARP1, PBDC1,
PBK, PCBP1, PCBP2, PCLAF, PCNA, PDAP1, PDCD5, PDCD6, PDCL3, PDHA1, PDXP, PDZD2, PDZRN3, PEBP1, PEG10, PEMT, PET117, PEX11B, PFDN1, PFDN2, PFKP, PFN1, PGAM4, PGK1, PGM1,
PHB1, PHF6, PHLDA1, PHLDA2, PIGU, PIMREG, PITX2, PKM, PKMYT1, PLEKHS1, PLK4, PLS3, PMF1-BGLAP, PMPCA, POGK, POGLUT3, POLDIP2, POLR1A, POLR1G, POLR2F, POLR2J, POLR3H, PON2, POP5, POP7,
POTEF, POU3F2, PPIA, PPIL1, PPIL2, PPM1G, PPP1CA, PPP1R14B, PPP2R5C, PPT1, PQBP1, PRC1, PRDX1, PRDX2, PRDX3, PRDX4, PRDX5, PRELID1, PRKAR2A, PRKAR2B, PRKCA, PRMT6, PRNP, PRPF19, PRPF38A,
PRPF38B, PRPS1L1, PRPS2, PRR11, PSKH1, PSMA2, PSMA7, PSMC2, PSMC5, PSMD10, PSMD2, PSME3, PSMG1, PTDSS1, PTGFRN, PTGR3, PTMA, PTPMT1, PTPN1, PTPRJ, PTTG1, PTX3, PUDP, PURA, PXMP2,
PYCR3, RAB13, RAB15, RAB31, RAB33B, RAB5C, RAB7A, RAD21, RAD23B, RAD54L, RAI1, RAI14, RANBP1, RBBP4, RBBP7, RBM12, RBM15B, RBM22, RBM8A, RCC2, RFC2, RFC3, RFC4, RFLNB, RGMB,
RMND5A, RNASE1, RNASEH2A, RNASEH2C, RND3, RNF182, RNF26, RNPS1, RPA3, RPF1, RPIA, RPL11, RPL23A, RPL35, RPL39L, RPL6, RPL7L1, RPLP1, RPS15, RPS24, RPS26, RPS6KA3, RPS7, RRAGA, RRM1,
RRM2, RSL1D1, RSL24D1, RTCB, RTN4, RUVBL1, S100A10, S100A9, SACK1D, SAP18, SDC4, SDHC, SEC61A1, SELENOF, SEMA7A, SENP3, SEPTIN11, SEPTIN6, SERBP1, SERF1B, SET, SF3A1, SF3B2, SFRP1, SFXN1,
SH2B3, SH3GL1, SHCBP1, SHROOM2, SIAH2, SKA2, SLBP, SLC1A1, SLC25A11, SLC25A3, SLC25A37, SLC25A4, SLC25A5, SLC2A1, SLC31A1, SLC35A4, SLC35B4, SLC35E1, SLC39A14, SLFN11, SLIRP, SMAD3, SMAP2, SMARCA5, SMC1A,
SMC3, SMYD2, SNAI2, SNAPIN, SNRNP25, SNRPA, SNRPC, SNRPD2, SNRPE, SNRPF, SNRPG, SNU13, SNX18, SOAT2, SOWAHC, SOX2, SPARC, SPATS2L, SPC25, SPG21, SPOCK1, SPPL2A, SRMS, SRP14, SRPRA,
SRPX2, SRRD, SRSF1, SRSF9, SSB, SSBP1, SSRP1, SSU72, ST3GAL2, ST3GAL5, STARD3NL, STARD7, STEAP3, STK17A, STMN1, STMP1, STOM, STOML2, SUCLG1, SUMO2, SUN1, SUPT16H, SYDE1, SYNCRIP, SYNGR1,
SYTL5, SZRD1, TAC4, TACC1, TACO1, TAF5L, TAF9B, TAGLN2, TBCA, TBCD, TCEAL6, TCF19, TCP1, TERF1, TEX261, TFDP1, TFPI2, TGFA, TGFBR2, THAP11, TIGD5, TIMM13, TIMP3, TIPIN, TK1,
TLCD3A, TLR4, TMA7, TMBIM6, TMEM106C, TMEM109, TMEM140, TMEM14C, TMEM171, TMEM181, TMEM248, TMPO, TOMM22, TOMM40, TOMM5, TOP2A, TPGS2, TPI1, TPM4, TPST2, TPX2, TRAF3, TRAP1, TRIB2, TRIM28,
TRIP13, TRMT112, TSPAN3, TSPAN9, TSPYL1, TUBA1B, TUBB, TUBB4B, TUBG1, TUFM, TUSC3, TXN2, TXNDC12, TXNDC17, TXNDC5, TXNL4A, TYMS, UBB, UBE2C, UBE2D2, UBE2E3, UBE2G2, UBE2L3, UBE2M, UBE2N,
UBE2S, UBE2T, UBE2V1, UBIAD1, UBQLN2, UCK2, UHRF1, UNG, UQCC1, UQCR10, UTP3, UXS1, UXT, VBP1, VDAC1, VDAC3, VIM, VKORC1L1, VMP1, VOPP1, VPS4A, VPS72, WBP11, WDCP, WDR1,
WDR76, WDR77, WDR82, WEE1, WIPF1, WLS, WNT7B, WSB2, WTAP, XRCC5, XRCC6, XTBD1, XXYLT1, YAE1, YBX1, YWHAE, YWHAH, YWHAQ, YWHAZ, ZBTB12, ZBTB38, ZCCHC14, ZCRB1, ZEB2, ZFP36L2,
ZFP91, ZHX3, ZNF207, ZNF22, ZNF281, ZNF365, ZNF395, ZNF511, ZNF618, ZNF664, ZNF706, ZWINT

Gene set: GSE213588 9 V 13 TRAMETINIB HUMAN
Study: GSE213588
